Organism: Homo sapiens
Source: CM4AI KOLF21J CRISPRi Gene Perturbation Atlas, Harmonizome

Up-regulated genes (277):
PLEKHG7, HES7, SLC9C2, SNX20, ARX, SP9, LRRC26, SLC28A2, MATCAP2, RGPD3, DEFB131B, AOC1, NMBR, FKBP15, ERVFRD-1, DNAJC5B, ZNF180, DNAJB14, SH2D1B, TMEM14B, BRCC3, CD300A, GARIN5B, TMEM275, CIST1,
DYNLRB1, ATP11A, ANGPTL6, GPR26, RUSF1, CTXN2, UBXN10, RPS6KA2, PRDM16, MOV10, F10, TRPV6, NOBOX, AKNAD1, LMOD2, PIWIL3, LUC7L, TCEA3, SYN3, MAP3K19, OR5P2, C1orf54, ZG16B, PRAG1, SPMIP9,
LCP2, TMEM139, TMEM213, KIF19, ITGB3, PIGZ, DIO1, CDHR4, SERPINE3, HINT3, ASMT, ANGPTL4, TSKS, GRIA4, LAMB3, NWD1, FCF1, KHSRP, SERTM2, CBL, FAM169A, BAIAP2L1, KIAA0825, KCNF1, TMPRSS4,
ODAPH, DOK7, CNPPD1, ZNF814, GRIP1, COL27A1, RHBDL2, SPEM1, EMP1, ANO3, ERCC6L, KRABD1, CD6, MORN5, PLA1A, TMEM176A, TNFRSF11B, MECOM, SYNE3, LPO, CDH26, FGF16, CEP295NL, NIPAL4, CTSV,
DLGAP1, CFAP74, FCMR, CCDC146, TLE3, ACTG2, B4GALNT3, TUBB8, FOLR2, NFIL3, STYX, CD247, TRPV5, CDON, SLC16A13, CTIF, ADGRF5, FAM13B, HPR, LOC112694756, MACROD2, ZNF534, ATF5, GPATCH2L, DLX3,
CXorf38, NPRL3, RASA4B, TXLNA, ATP6V1G2, HTR6, AZGP1, CPPED1, TYR, TRAPPC2B, GRP, FBN3, PRB1, PRR22, LDAH, PRKD1, DSPP, DPP10, TET1, SPMIP11, ROPN1L, AIPL1, TNFSF10, PROC, OSTF1,
GALR3, TMED6, CFP, SLC24A3, KCTD20, CSTA, MAGT1, MON1A, EBI3, HLA-A, TENT5D, MC5R, UBA7, ZEB2, DES, BICD1, NUTM2B, PRSS22, AGTR1, SERINC4, GATA2, CELA2A, MAT1A, LRCH1, TIGIT,
LEP, IL27, BHLHA9, MANSC4, TTC16, DEFB109B, SPOP, LRRC66, CATSPERZ, ATP2B3, FKBP11, CPA3, SLC34A2, EZHIP, FAM228A, FNIP1, PMIS2, ABCC3, RIT2, MYBPC1, MTA3, CRYBA1, TGM3, TERT, SSTR1,
NT5C1A, H3C8, FNDC9, CALML5, MS4A15, MYBPHL, NADK2, RXFP2, TRPC5OS, NDOR1, LIME1, EFCAB8, PJVK, CALHM3, ZNF596, ITGA6, C1QTNF9B, KIAA1217, PTGER4, LDB3, CACNG6, ZFPM2, GNA15, CKM, ANXA2R,
OTP, STEAP4, ZNF491, POLR3A, PRSS27, ZNF107, ADAM20, SPDYE6, DDC, PPP1R14C, MAGEB17, INSM1, ZNF724, CXCL1, CATIP, KCNN3, CDKL1, SPINT4, SHC4, CYP26A1, CYP2C19, DPRX, CERKL, BBS5, CDH9,
PIK3C2B, CLIC5, GFOD1, SLC2A9, SYTL5, H4C14, PCDHGA9, GCOM1, CETP, PTH1R, NLRP14, FILIP1L, PLK4, TMEM128, GMPPA, F5, CCN1, MAPK8IP2, MAPKBP1, DAB1, ZNF230, NME5, FGF10, SLC46A3, NAT1,
ERICH6, UNC93A

Silenced gene: GPS1
